Set: CPC014 VCAP 24H-s1095-10.0
Species: Homo sapiens
Database: Enrichr library LINCS L1000 Chem Pert
Set type: genes differentially expressed after treatment with a drug or compound
Resource: https://clue.io/

Up-regulated or higher (41):
AHCYL2, APIP, APLNR, ARHGDIA, AVP, BCAP29, BEST2, CCDC144A, CCNA2, CCR1, CEP85, CGGBP1, DHRS12, DNAH6, DYNC1LI1, EDEM2, EN2, EPCAM, EPHA3, ERAP1, ETAA1, ETV2, GHR, GPD2, ICAM2,
IL15, LEPR, LTBP4, MACO1, NFIB, PIGF, PLS1, RASA1, RNMT, SLCO5A1, SPAG7, TAF7L, TGM2, WASHC3, WWC2, XK

Down-regulated or lower (41):
- ADGRE3 (adhesion G protein-coupled receptor E3)
- ALDH4A1 (aldehyde dehydrogenase 4 family member A1)
- ASIC3 (acid sensing ion channel subunit 3)
- CABIN1 (calcineurin binding protein 1)
- CASP3 (caspase 3)
- CCDC85B (coiled-coil domain containing 85B)
- CENPC (centromere protein C)
- CHD9 (chromodomain helicase DNA binding protein 9)
- CLCA1 (chloride channel accessory 1)
- CR2 (complement C3d receptor 2)
- CRK (CRK proto-oncogene, adaptor protein)
- CROCC (ciliary rootlet coiled-coil, rootletin)
- CTTN (cortactin)
- DNAJC9 (DnaJ heat shock protein family (Hsp40) member C9)
- EED (embryonic ectoderm development)
- EFCAB14 (EF-hand calcium binding domain 14)
- EIF1 (eukaryotic translation initiation factor 1)
- EML3 (EMAP like 3)
- GART (phosphoribosylglycinamide formyltransferase, phosphoribosylglycinamide synthetase, phosphoribosylaminoimidazole synthetase)
- GLOD4 (glyoxalase domain containing 4)
- GPR161 (G protein-coupled receptor 161)
- GUCY1A2 (guanylate cyclase 1 soluble subunit alpha 2)
- HFE (homeostatic iron regulator)
- HGF (hepatocyte growth factor)
- ICA1 (islet cell autoantigen 1)
- MNAT1 (MNAT1 component of CDK activating kinase)
- MYL9 (myosin light chain 9)
- NIPSNAP1 (nipsnap homolog 1)
- PLXNA1 (plexin A1)
- PSMG1 (proteasome assembly chaperone 1)
- RFX5 (regulatory factor X5)
- RITA1 (RBPJ interacting and tubulin associated 1)
- RPL39L (ribosomal protein L39 like)
- SHB (SH2 domain containing adaptor protein B)
- SMNDC1 (survival motor neuron domain containing 1)
- SRC (SRC proto-oncogene, non-receptor tyrosine kinase)
- TIMM17B (translocase of inner mitochondrial membrane 17B)
- TPD52L2 (TPD52 like 2)
- UBE3B (ubiquitin protein ligase E3B)
- URI1 (URI1 prefoldin like chaperone)
- ZMYM2 (zinc finger MYM-type containing 2)
